# Asarone

Organism: Homo sapiens
Source: Harmonizome dataset DeepCoverMOA Drug Mechanisms of Action
Set type: drug perturbation
Association: gene-small molecule associations by differential expression of gene following small molecule perturbation
Measurement: protein expression by mass spectrometry

A phenylpropanoid that is benzene substituted by methoxy groups at positions 1, 2 and 4 and a propen-1-yl group at position 5. It has been isolated from Acorus. (Chemical Entities of Biological Interest Ontology, CHEBI_78308)

High expression (100):
COL1A2 VAV1 AEBP2 DNAH5 ABCA13 FBN3 KMT2B WWC3 DIPK1B TTLL4 ZNF414 CHCHD6 HPS4 TRIM29 PIGH DDTL TMC4 FANCM CPLANE1 CFAP57 ABCC9 LIN7A GNG5 DAD1 RUFY3
PPTC7 NEDD8 ZNF205 DEPTOR TIPIN DOHH EIF5A2 AZIN1 PBX3 ACTBL2 TBC1D32 BCL2L12 NOP10 ARL16 ALKBH7 FKBP1A WDR20 PROSER3 HMBOX1 GNB1 TMEM179B NDUFAF6 LRRC7 BDP1 UNC13A
H1-4 KLHL15 HNRNPK GRHL1 TMEM63A PKM ZNF724 SLC41A1 EPB41L4B TIMM9 NR1D2 MAT1A HECA THOC3 EHF ZNF34 ZFP36 TRMT2B RUNDC1 ZNF226 SPAG17 WDR54 ASB7 RPS26P11 FAM241B
H2AC21 THAP11 RNF145 MICOS10 ZNF296 RPS21 HAUS8 CDK2AP1 ZNF184 EIF4EBP1 CXXC5 SLC16A10 ARL4C SLC7A6 ZBTB25 PPP2R2B SIRT7 SLC30A9 HSBP1 SLC39A11 BSG RAB40C SFMBT1 ZCRB1 MKS1

Low expression (99):
HHEX, LYST, ALG10B, BTBD3, PLEKHG1, F13A1, MFAP3, DCTPP1, AKR1C3, PSAP, SERINC5, MBP, ZNF623, CHST15, CREB3L2, PCSK9, DOCK11, KDM6B, MFAP3L, PPP2R5B, IER5L, DNAJB9, GVINP1, C6orf62, NDFIP1,
SOS2, CECR2, C6orf141, F8A1, ZBTB47, RUSC2, HBA1, TIMM17A, SIGIRR, DAP, SERPINE1, SRRD, DRC4, TMOD1, ZNF616, C18orf32, ABRACL, CD63, PKD2, CCDC102A, EPS15, AAMDC, SH2B3, STOML1, CCDC97,
GRAMD2B, GEM, CCN2, ZMYM5, ENOX2, B3GNT3, TIMM13, TFAP2E, ULK1, SEMA3B, ATP6V1F, PMFBP1, SEMA4G, PKHD1, CARHSP1, TAF4B, LMCD1, TCP11L1, XRCC5, IL6ST, FN1, CELSR2, ZDHHC23, RNF19B, GALNS,
RASSF2, ZNF263, PCMTD1, UXS1, RWDD3, NOP16, FSTL3, UBAP1, RNASET2, CCDC66, S100A4, S100A11, BORCS6, GINM1, SPINT2, ERICH5, ATP2C2, RPE, ADGRA3, CRIM1, ZNF646, PRAF2, BMPR2, ABTB1

Link: https://pubchem.ncbi.nlm.nih.gov/compound/636822
